# Neuroserpin Polymers Dementia Fenib GSE96096 1

Organism: Mus musculus
Source: Enrichr library RNAseq Automatic GEO Signatures Mouse
Set type: genes differentially expressed between conditions of a GEO RNA-seq study

Up-regulated or higher (250):
2210418O10Rik 4930432E11Rik Abracl AC149090.1 Aff2 Ago4 Ahsa2 Akap17b Ap1g2 Apobec3 Ar Armcx3 Bcas1 Bcl7a Bcorl1 Birc6 Bmf Brpf3 C77370 Cabp7 Cap2 Cbln1 Ccl19-ps4 Ccng2 Cecr2
Cep170 Chd3 Chd9 Chn2 Chtf8 Cnksr2 Cnpy1 Cntnap5b Col22a1 Col27a1 Col28a1 Col5a2 Cpq CR974586.6 Dach1 Dchs2 Dcp2 Ddr2 Ddx3y Dgkg Dnhd1 Dnmt3a Dock10 Dync2h1 Ebf2
Edrf1 Eif2s3y Elavl4 En2 Enc1 Enpp3 Eomes Epha4 Erbb4 Eya4 Fam124a Fat3 Fat4 Fbln1 Fignl2 Fmnl3 Foxn2 Foxo4 Foxp2 Fxyd6 Gad1 Gfra2 Gjc1 Glis2 Gm10136
Gm10288 Gm10600 Gm12451 Gm13233 Gm14296 Gm14403 Gm14418 Gm15280 Gm16288 Gm16363 Gm2011 GM20388 Gm2163 Gm42669 Gm5466 Gm7658 Gm7887 Gon4l Gpc2 Gpr37 Gpr50 Gria4 Gypc Hax1 Heca
Hmcn1 Hoxa1 Ifi27 Igf2bp2 Igsf21 Il17rd Ints8 Iqcg Isl2 Itga5 Jdp2 Kazn Kcnh2 Kcnq3 Kctd12b Kdm5d Khdrbs3 Klhl34 Kmt2a Kmt2c Kmt2d Lrp2 Lrrtm4 Ltbr Maip1
Mdn1 Mpp7 Ms4a6b Mthfd2 Myl6b Nck1 Nes Neurod1 Nfat5 Nfia Npm2 Nr6a1 Nrip1 Nrp2 Nupr1 Padi4 Pax9 Pcdha11 Pcdha6 Pcdha8 Pcdhb14 Pcdhb15 Pcdhb17 Pcdhb18 Pcdhb19
Pcdhb2 Pcdhb20 Pcdhb21 Pcdhb22 Pcdhb3 Pcdhb4 Pcdhb6 Pcdhga1 Pcdhgb1 Pcmtd2 Pcsk5 Pde1c Pde5a Peg3 Phf23 Phf3 Pla2g5 Plekha2 Plxnb3 Polr3k Ppm1e Ppp1r9a Prl8a1 Prrx1 Prss23
Psg16 Ptgr2 Pygm Rab39a Rab3gap1 Reln Renbp Rimbp3 Rnf113a2 Rnf167 Rnf185 RP24-77E13.4 Rpl15-ps3 Rpl17-ps5 Rpl3-ps1 Rps15a-ps6 Rps18-ps5 Rps25-ps1 Rtl4 Ryr3 Sall1 Sall2 Scn8a Sell Septin1
Setd2 Sh3d19 Shisa6 Skap2 Slc14a2 Slc24a3 Slc27a3 Smg1 Smyd5 Sned1 Sntb2 Sorbs3 Spef1 Srpk3 Stag3 Stxbp5l Taf7 Tal1 Tbca Tbx2 Tceal9 Thtpa Tomt Tox2 Trib3
Trim71 Tshz3 Tstd3 Tyw5 Uba52rt Uhrf2 Usp29 Uty Vgll3 Vwa5b1 Xkr6 Zbtb20 Zbtb46 Zfp105 Zfp125 Zfp747l1 Zfp781b Zfp804a Zfp982 Zfp991 Zic1 Zic4 Zmym1 Zscan21 Zscan29

Down-regulated or lower (250):
1700048O20Rik 5730409E04Rik Aard Acot11 Acot6 Acsl5 Adamts16 Adra1a AI464131 Aldh4a1 Aldh5a1 Anxa2 Anxa5 Apc2 Arhgap23 Armh4 Arpin Asic4 Atcay Atp1b2 Atp2b4 Axl B3galt5 BC029722 Bcl11a
Bdh1 Bex1 Bscl2 C1qtnf4 Ca2 Casd1 Cavin1 Ccdc106 Ccdc167 Cd177 Cdkn2a Cdkn2b Cend1 Cers1 Chadl Chst2 Churc1 Clstn3 Clu Clxn Clybl Cobl Col4a6 Cox6b2 Crppa
CT868723.1 Ctso Ctsz Ctxnd1 D2hgdh Dbx2 Dctd Ddx19b Dera Dhrs11 Dhrs3 Dio2 Dleu7 Dmrt3 Dmrta2 Dnaja4 Dtx1 Dynlt3 Echdc2 Ednrb Efnb3 Ehhadh Emp1 Enpp2 Epha3
Ephx2 F3 Fam163a Fgf14 Fgfr3 Fggy Flot2 Fndc3c1 Foxg1 Fstl5 Fth1 Fzd1 G6pc3 Gaa Gabrq Galm Gap43 Gas6 Gatm Gdpd3 Gjb6 Gm12350 Gm12892 Gm26992 Gm2a
Gm5124 Gm5421 Gm5576 Gm8420 Gng2 Gpc5 Gpr149 Grb10 Gria1 Grik2 Grm1 Gstt1 Gucy1b1 H2ac19 Hepacam Hif3a Htra1 Ifi35 Ifih1 Ifitm2 Ifitm3 Igf2bp3 Irak1bp1 Itfg2 Itih5
Itpripl2 Kcnc4 Kcnj10 Kcnk1 Kcnn3 Klhdc8a Larp6 Ldhd Luzp2 Matn4 Mfsd2a Mgll Mgmt Mical1 Nat14 Nhlrc1 Nol3 Nr2f1 Opcml Oprl1 Osmr Otx1 Paqr7 Parp14 Pcdh17
Pcdha12 Pcdha2 Pcdhga10 Pcdhga2 Pcdhga4 Pcdhga6 Pcdhga7 Pcdhga9 Pcdhgb5 Pcdhgb6 Pcdhgb7 Pcp4l1 Pdk4 Phka1 Phyh Pigs Pla2g4a Pla2g7 Plp2 Pnck Ppp1r3c Prom1 Prr13 Prrg3 Prxl2b
Ptprk Rab33a Ramp1 Rbm46 Rcan2 Reep6 Rgl3 Rims3 Rassf4 Riox2 Rnf180 Rnf208 RP23-145I16.3 Rps2-ps13 S100a1 S100a13 Scarf2 Scrg1 Sdr42e1 Sec61bl Serpini1 Sh3bp2 Shd Shisal1 Siah3
Slc12a7 Slc1a2 Slc2a12 Slc2a3 Nat2 Slc43a2 Slc4a4 Slc68a1 Slc6a15 Slc75a1 Slc7a4 Slitrk1 Snca Spock2 Stk33 Sult4a1 Sv2a Tafa4 Tagln3 Tbx18 Tcim Tcirg1 Tfpi Thy1 Timp3
Tlr3 Tlr6 Tmem14a Trnau1ap Tspan7 Ttc38 Ttyh2 Tubb4a Tubg2 Twist1 Ubiad1 Unc13c Vcan Vgll2 Vstm4 Vwa8 Vxn Xlr3a Xlr3b Xlr3c Xlr4c Ydjc Zc3hav1 Zfhx4 Zfp853

Study: GSE96096
